# TM2D3

Organism: Homo sapiens
Source: Harmonizome dataset CM4AI KOLF21J CRISPRi Gene Perturbation Atlas
Set type: gene perturbation
Association: gene-gene perturbation associations by differential expression of gene A following perturbation of gene B
Measurement: gene expression by RNA-seq

TM2 domain containing 3. The protein encoded by this gene contains a structural module related to that of the seven transmembrane domain G protein-coupled receptor superfamily. This protein has sequence and structural similarities to the beta-amyloid binding protein (BBP), but, unlike BBP, it does not regulate a response to beta-amyloid peptide. This protein may have regulatory roles in cell death or proliferation signal cascades. Several alternatively spliced transcript variants of this gene are described but the full length nature of some variants has not been determined. Multiple polyadenylation sites have been found in this gene. [provided by RefSeq, Jul 2008] (NCBI Entrez Gene Database, 80213)

Increased expression (208):
SLC28A2, SLCO2B1, OR10AG1, FAM131C, TBX21, P2RY8, MISP, ZNF584, DNAJB13, ARHGAP20, ABCG8, SLC6A18, SLC26A4, PDCD1, PRSS50, TM4SF20, HBG2, PENK, CISH, SPATS1, CSDC2, LRRC8C-DT, TMEM238L, PLPP4, SMIM31,
SLC26A1, REELD1, CASP9, TM4SF1, AKR1C2, NKAPL, NANOS3, MS4A4A, IL22RA1, SDR9C7, LHFPL7, PI16, TMEM191B, LRRC56, FFAR4, LGR5, OR1D2, F2, CPB1, KCNE1, SMIM5, LRRC10B, PRMT2IP, OR52E8, GPR4,
ALPK2, CCT5, CIITA, GABRA4, MED18, LRCH4, OR2J3, PECAM1, INHBB, TERB2, EID3, SLAMF7, KCNT1, FOXI2, PLB1, ALG10B, ZAR1, TAS1R1, GPX5, ABCB11, AVPR1A, ARL14EPL, KHDC1L, UGT2B4, STX11,
DUSP8, BHLHA9, TFEC, SLFN11, DIPK1C, TAFA3, FOLR1, SIX6, GJA3, NTRK1, CCN3, P2RY6, TMEM229A, ACTL10, OR56B2, TRIM67, AXDND1, ZIC4, NT5C3B, HTRA4, ODF1, RAD51AP1, POF1B, CST1, CST7,
CEBPE, CNTF, MRLN, NT5DC4, ZNF132, MYF6, ACSBG2, APOH, OR9Q1, C7orf33, OR3A3, FIGLA, S100A14, KCNV1, CTXN2, FAM209B, ISLR, MAB21L1, MAB21L2, RAB40AL, GML, RNF123, FBXO47, GLOD5, PRPH,
CHRNA1, CRYBB2, PGR, HHATL, CTXN3, AQP6, OR13A1, ECM1, NLRP6, MROH2A, IGIP, IRX4, USB1, LMX1B, GOLGA8Q, BTBD19, ITGAM, CLCF1, SPAG6, GAD2, HIC1, GYS2, SP5, TREML1, NPIPB5,
SLC46A2, SIGLEC15, TMEM31, C5AR2, EPX, AKR7A3, WFDC10A, QRFP, APOL4, RHAG, TRPM2, CHAT, TRIM7, HEPN1, TMEM45B, TRIM3, TNFAIP6, TMOD4, MMD2, UBN2, CD151, CIRBP, MMP19, GFRA2, SLC35A3,
MAX, ARFGAP2, DBI, CRY2, RRAGC, INSYN1, CCDC27, COL14A1, LRRC8D, ALDH1B1, NPAT, TMEM175, SLC27A2, TMEM229B, CYP2R1, SMIM15, TMEM238, RPL35A, HSPA8, TFCP2L1, RAB19, SNRNP70, MKLN1, CCDC43, BST1,
PEX12, PEX7, MFAP3L, PDXDC1, MRGPRF, SLC25A13, THUMPD2, GLRX2

Decreased expression (103):
- MYOT (myotilin)
- LEF1 (lymphoid enhancer binding factor 1)
- SLC52A1 (solute carrier family 52 member 1)
- GPR22 (G protein-coupled receptor 22)
- HPCAL4 (hippocalcin like 4)
- GPR75 (G protein-coupled receptor 75)
- MPV17 (mitochondrial inner membrane protein MPV17)
- PRNP (prion protein (Kanno blood group))
- EPCIP (exosomal polycystin 1 interacting protein)
- FAM43B (family with sequence similarity 43 member B)
- NHLRC1 (NHL repeat containing E3 ubiquitin protein ligase 1)
- ZNF703 (zinc finger protein 703)
- PMM2 (phosphomannomutase 2)
- SERPINA10 (serpin family A member 10)
- SH2D6 (SH2 domain containing 6)
- HAS1 (hyaluronan synthase 1)
- PRDM16 (PR/SET domain 16)
- THRSP (thyroid hormone responsive)
- ARHGEF15 (Rho guanine nucleotide exchange factor 15)
- ALDH8A1 (aldehyde dehydrogenase 8 family member A1)
- HPGD (15-hydroxyprostaglandin dehydrogenase)
- ZNF396 (zinc finger protein 396)
- CREB3 (cAMP responsive element binding protein 3)
- MTTP (microsomal triglyceride transfer protein)
- TRAF3IP3 (TRAF3 interacting protein 3)
- LMO1 (LIM domain only 1)
- ADAM21 (ADAM metallopeptidase domain 21)
- SPINK14 (serine peptidase inhibitor Kazal type 14 (putative))
- PDE1B (phosphodiesterase 1B)
- ARR3 (arrestin 3)
- ITPRID1 (ITPR interacting domain containing 1)
- ODAPH (odontogenesis associated phosphoprotein)
- CITED1 (Cbp/p300 interacting transactivator with ED-rich tail 1)
- GPR143 (G protein-coupled receptor 143)
- ACP4 (acid phosphatase 4)
- IRF2-DT (IRF2 divergent transcript)
- CEND1 (cell cycle exit and neuronal differentiation 1)
- MZB1 (marginal zone B and B1 cell specific protein)
- UPK1B (uroplakin 1B)
- ART1 (ADP-ribosyltransferase 1)
- FAM163A (family with sequence similarity 163 member A)
- INSL3 (insulin like 3)
- PRRT4 (proline rich transmembrane protein 4)
- ERFE (erythroferrone)
- MRPL35 (mitochondrial ribosomal protein L35)
- TOX3 (TOX high mobility group box family member 3)
- CLEC4G (C-type lectin domain family 4 member G)
- PLEKHN1 (pleckstrin homology domain containing N1)
- TEKT2 (tektin 2)
- PKHD1 (PKHD1 ciliary IPT domain containing fibrocystin/polyductin)
- KLK7 (kallikrein related peptidase 7)
- MUC4 (mucin 4, cell surface associated)
- TMPRSS4 (transmembrane serine protease 4)
- GDPD3 (glycerophosphodiester phosphodiesterase domain containing 3)
- CEP85L (centrosomal protein 85L)
- BGLAP (bone gamma-carboxyglutamate protein)
- ACAD11 (acyl-CoA dehydrogenase family member 11)
- LRRC66 (leucine rich repeat containing 66)
- ZNF365 (zinc finger protein 365)
- UNC93B1 (unc-93B1 regulator of TLR signaling)
- ZHX2 (zinc fingers and homeoboxes 2)
- BARD1 (BRCA1 associated RING domain 1)
- ADCY2 (adenylate cyclase 2)
- PYGL (glycogen phosphorylase L)
- CCNB1 (cyclin B1)
- RHBG (Rh family B glycoprotein)
- PIPOX (pipecolic acid and sarcosine oxidase)
- SNX24 (sorting nexin 24)
- CDC14A (cell division cycle 14A)
- PCSK5 (proprotein convertase subtilisin/kexin type 5)
- ADAMTS9 (ADAM metallopeptidase with thrombospondin type 1 motif 9)
- NKX3-1 (NK3 homeobox 1)
- TMEM79 (transmembrane protein 79)
- PPFIBP1 (PPFIB scaffold protein 1)
- LRRFIP2 (LRR binding FLII interacting protein 2)
- MBD3 (methyl-CpG binding domain protein 3)
- BCAR1 (BCAR1 scaffold protein, Cas family member)
- GTPBP1 (GTP binding protein 1)
- CCZ1 (CCZ1 vacuolar protein trafficking and biogenesis associated)
- RRAGD (Ras related GTP binding D)
- CKMT1A (creatine kinase, mitochondrial 1A)
- RAB6B (RAB6B, member RAS oncogene family)
- ANKIB1 (ankyrin repeat and IBR domain containing 1)
- CD200R1 (CD200 receptor 1)
- NRIP2 (nuclear receptor interacting protein 2)
- KLRB1 (killer cell lectin like receptor B1)
- TRPC4 (transient receptor potential cation channel subfamily C member 4)
- NUP85 (nucleoporin 85)
- HMG20A (high mobility group 20A)
- RIN1 (Ras and Rab interactor 1)
- LCTL (lactase like)
- TOR3A (torsin family 3 member A)
- TMEM230 (transmembrane protein 230)
- VSTM2B (V-set and transmembrane domain containing 2B)
- ZNF516 (zinc finger protein 516)
- DNAJC18 (DnaJ heat shock protein family (Hsp40) member C18)
- ITGA4 (integrin subunit alpha 4)
- ZNF774 (zinc finger protein 774)
- ETFB (electron transfer flavoprotein subunit beta)
- PSMD3 (proteasome 26S subunit, non-ATPase 3)
- MARK3 (microtubule affinity regulating kinase 3)
- NOL3 (nucleolar protein 3)
- ZNF618 (zinc finger protein 618)
